# BRD-K81441552_8015-3528_HT29_6.0_h_10.0_um

Organism: Homo sapiens
Source: Harmonizome dataset LINCS L1000 CMAP Signatures of Differentially Expressed Genes for Small Molecules
Set type: small molecule perturbation
Association: gene-small molecule associations by differential expression of gene following small molecule perturbation
Measurement: gene expression by L1000 assay

Increased expression (17):
ORM1, KLF9, FHL1, CXCL12, MBP, TMEM45A, IFI6, RPS11, CD69, RIGI, CD24, RPL37A, SLC38A1, 1060P11.3, IFIT1, ATP6V0E1, BAG3

Decreased expression (18):
ZNF185, DHCR7, SLC12A2, INSIG1, KRT7, SQLE, LAPTM4B, BPHL, COL15A1, PDLIM5, CEACAM5, TIPARP, ENPP2, LGR4, DHCR24, MSMO1, HMGCS1, KRT81
